LJP008 HT29 24H-PD-0325901-0.12
Homo sapiens, Enrichr library LINCS L1000 Chem Pert

Set type: genes differentially expressed after treatment with a drug or compound
Resource: https://clue.io/

Up-regulated or higher (98):
- SERPINB9 (serpin family B member 9)
- TAX1BP3 (Tax1 binding protein 3)
- SAT1 (spermidine/spermine N1-acetyltransferase 1)
- CELF2 (CUGBP Elav-like family member 2)
- ORAI3 (ORAI calcium release-activated calcium modulator 3)
- H2AC6 (H2A clustered histone 6)
- AMACR (alpha-methylacyl-CoA racemase)
- CERS6 (ceramide synthase 6)
- KLHL24 (kelch like family member 24)
- NRIP1 (nuclear receptor interacting protein 1)
- ENO2 (enolase 2)
- SKAP2 (src kinase associated phosphoprotein 2)
- CDK19 (cyclin dependent kinase 19)
- FAM13A (family with sequence similarity 13 member A)
- LAMP2 (lysosome associated membrane protein 2)
- GPX1 (glutathione peroxidase 1)
- FOXO4 (forkhead box O4)
- MID1 (midline 1)
- H2BC5 (H2B clustered histone 5)
- DDAH2 (DDAH family member 2, ADMA-independent)
- MYL6B (myosin light chain 6B)
- RGS2 (regulator of G protein signaling 2)
- TMEM59 (transmembrane protein 59)
- TFF1 (trefoil factor 1)
- NPC2 (NPC intracellular cholesterol transporter 2)
- SYT17 (synaptotagmin 17)
- SLC4A4 (solute carrier family 4 member 4)
- HLA-B (major histocompatibility complex, class I, B)
- HSPB1 (heat shock protein family B (small) member 1)
- IL6R (interleukin 6 receptor)
- BEX3 (brain expressed X-linked 3)
- ADAMTS5 (ADAM metallopeptidase with thrombospondin type 1 motif 5)
- SCAND1 (SCAN domain containing 1)
- MAF (MAF bZIP transcription factor)
- SELENBP1 (selenium binding protein 1)
- CES2 (carboxylesterase 2)
- ARL6IP5 (ARF like GTPase 6 interacting protein 5)
- FCGBP (Fc gamma binding protein)
- HLA-DPB1 (major histocompatibility complex, class II, DP beta 1)
- PDCD4 (programmed cell death 4)
- C1RL (complement C1r subcomponent like)
- HLA-DRA (major histocompatibility complex, class II, DR alpha)
- ERBB2 (erb-b2 receptor tyrosine kinase 2)
- PDZK1IP1 (PDZK1 interacting protein 1)
- CCNG2 (cyclin G2)
- CD74 (CD74 molecule)
- SPATA20 (spermatogenesis associated 20)
- SOD2 (superoxide dismutase 2)
- ERBB3 (erb-b2 receptor tyrosine kinase 3)
- ZNF91 (zinc finger protein 91)
- BLVRB (biliverdin reductase B)
- ATP6V1D (ATPase H+ transporting V1 subunit D)
- TUBA1A (tubulin alpha 1a)
- SQSTM1 (sequestosome 1)
- HSD17B11 (hydroxysteroid 17-beta dehydrogenase 11)
- BDH2 (3-hydroxybutyrate dehydrogenase 2)
- MAN1C1 (mannosidase alpha class 1C member 1)
- TXNIP (thioredoxin interacting protein)
- SELENOP (selenoprotein P)
- TNS3 (tensin 3)
- CLCN3 (Cl-/H+ antiporter 3)
- TPP1 (tripeptidyl peptidase 1)
- SOX4 (SRY-box transcription factor 4)
- TTC39A (tetratricopeptide repeat domain 39A)
- YPEL5 (yippee like 5)
- CDKN1C (cyclin dependent kinase inhibitor 1C)
- CTSA (cathepsin A)
- PRSS8 (serine protease 8)
- NEAT1 (nuclear paraspeckle assembly transcript 1)
- TNFSF10 (TNF superfamily member 10)
- SESN1 (sestrin 1)
- RETREG1 (reticulophagy regulator 1)
- DEFB1 (defensin beta 1)
- H1-2 (H1.2 linker histone, cluster member)
- SNX2 (sorting nexin 2)
- FXYD2 (FXYD domain containing ion transport regulator 2)
- PDZK1 (PDZ domain containing 1)
- HLA-DRB1 (major histocompatibility complex, class II, DR beta 1)
- NIPSNAP1 (nipsnap homolog 1)
- SLC26A2 (solute carrier family 26 member 2)
- F13A1 (coagulation factor XIII A chain)
- PTPN6 (protein tyrosine phosphatase non-receptor type 6)
- PLEKHA5 (pleckstrin homology domain containing A5)
- WFDC2 (WAP four-disulfide core domain 2)
- FOXO3 (forkhead box O3)
- AOC1 (amine oxidase copper containing 1)
- MVP (major vault protein)
- ARHGEF3 (Rho guanine nucleotide exchange factor 3)
- ASAH1 (N-acylsphingosine amidohydrolase 1)
- PHYH (phytanoyl-CoA 2-hydroxylase)
- HLA-E (major histocompatibility complex, class I, E)
- AFF1 (ALF transcription elongation factor 1)
- CTSS (cathepsin S)
- CAPG (capping actin protein, gelsolin like)
- GRN (granulin precursor)
- WNK1 (WNK lysine deficient protein kinase 1)
- SLC3A1 (solute carrier family 3 member 1)
- MINDY1 (MINDY lysine 48 deubiquitinase 1)

Down-regulated or lower (85):
AMIGO2, ANXA1, ARHGDIA, ASNS, AUTS2, AXIN1, BOP1, C1QBP, C7, CAV1, CCN1, CD320, CDC20, CDC45, CDC6, CDK1, CEMIP, CKS1B, CKS2, COL1A1, CPE, DDX10, DKC1, DPH2, DPT,
DSP, DTL, DUSP6, EIF5A, ENO1, EPHA3, FABP5, FASN, FHL1, FN1, FST, GAL, GINS2, H2AX, HPRT1, HSPA8, HSPD1, IARS1, IER3, INPP1, ITGB5, KLK10, KLK11, LSM5, MCM10,
MCM2, MCM3, MCM4, MCM6, MCM7, MTHFD2, MYBL1, MYC, NME1, NOLC1, NR2F2, ODC1, ORM1, PCNA, PLK1, POLE2, PPIB, PYCR1, RAN, RANBP1, RDX, RFC2, RFC3, RPS4Y1, S100P,
SCD, SCG5, SCGB2A2, SQLE, SRM, SUPV3L1, TM4SF1, TRIP13, UBE2C, UBE2S
